Gene list: SPEN
Species: Homo sapiens
Database: Harmonizome dataset CM4AI KOLF21J CRISPRi Gene Perturbation Atlas
Description: spen family transcriptional repressor. This gene encodes a hormone inducible transcriptional repressor. Repression of transcription by this gene product can occur through interactions with other repressors, by the recruitment of proteins involved in histone deacetylation, or through sequestration of transcriptional activators. The product of this gene contains a carboxy-terminal domain that permits binding to other corepressor proteins. This domain also permits interaction with members of the NuRD complex, a nucleosome remodeling protein complex that contains deacetylase activity. In addition, this repressor contains several RNA recognition motifs that confer binding to a steroid receptor RNA coactivator; this binding can modulate the activity of both liganded and nonliganded steroid receptors. [provided by RefSeq, Jul 2008] (NCBI Entrez Gene Database, 23013)
Set type: gene perturbation
Association: gene-gene perturbation associations by differential expression of gene A following perturbation of gene B
Measurement: gene expression by RNA-seq

Increased expression (270):
EQTN, GREM1, APOH, LRRC4, FOXG1, SIM1, MYH2, C2orf72, ICAM4, GATA4, GTF2A1L, LIX1, IER5L, OR52H1, SCN2B, PTGES, CCR3, CCNB3, TBX15, MAGED4, DND1, ATAD3C, BMP1, SLC17A6, LAMB4,
KCNA7, DEFB131B, SPMAP2L, EPOP, GUCY1A1, IL4I1, SIX2, CYP2E1, CD96, PRDM13, CRB1, CDH5, NIPSNAP3B, TMC3, CD5, ZACN, AKR7L, CYP27B1, WDR87, SCNN1G, CLEC12A, SP5, PDYN, PEAR1, SFTPB,
CRYGN, BHLHE40, PRODH, TDRD1, MINPP1, SHE, LGI1, B3GNT2, GABRA4, SPDYE4, CLEC19A, CDKN2B, CORO6, PAX2, FETUB, GFAP, DIO3, CLEC5A, GPR75, SSU72L3, ST6GALNAC2, CYP21A2, MYH7, HTRA4, DUSP1,
STMN4, TMEM40, MYL10, TSPAN8, ABCA8, ARL14EPL, ZNF726, DDC, CPNE8-AS1, ZNF593OS, RHEX, AKAIN1, SPDYE9, ELOA2, ERFE, JAML, TCIM, GGTA1, HAO2, FRMD4B, SLC22A8, SCRT1, PTP4A1, CKM, HPR,
DMP1, ACTL8, COX7A1, IZUMO1, OR2A1, FPR2, SYCP1, IL5, TLR3, HNF1B, LTA, DLK1, PNPLA1, HAL, PLEK2, FGFBP1, SPAG4, PRR4, NPFF, KCNT1, HNF4A, RNF39, GHR, PFN4, INCA1,
PCDHGB5, PCDHGB1, PDP2, INSM1, ERICH4, OXGR1, EDN3, DYTN, TTYH1, ACKR2, LPAR5, ECM1, ACSM5, ACSM1, OR1B1, TSPAN32, NXNL1, CPO, GPR12, TMEM31, CYP26B1, LRRK2, TEX12, KLK6, PABPN1L,
CHIT1, ITGB3, KRT86, DMRT1, NRIP2, MUC15, S100A14, PRH2, CXCR4, KLF2, CRHBP, NTN5, CALHM1, BAHCC1, AGXT2, CSF1R, GRAP2, TGM4, CCDC70, HEPN1, IRX5, PPP1R3A, MROH2A, ANGPTL7, IL33,
OXER1, GLYATL3, GPAT2, CHRDL2, VPREB3, CNR2, TRPM2, SFN, PROM2, MB, CYSRT1, PRSS21, DRC7, ZNF804A, SPAG8, RBP2, LPO, RAB8B, IGSF9B, C17orf114, EHD3, KCNJ12, PQBP1, TMED5, CUZD1,
FBN2, HEBP1, CAPN7, WIF1, IZUMO2, IER5, ZCCHC24, TBC1D2, AQP5, FERMT3, PCDHA5, WNK3, COX5B, CFP, MEI1, ILRUN, CD58, SYBU, TMEM74B, TTBK1, SLC8A1, CBY3, ERAS, KCNJ13, ECI1,
PLAT, GAPDH, C6orf141, BAZ1A, DYNLT1, TTC3, ISG15, SLC45A4, RHOC, PBLD, MIMS2, TNNI3, MTCL1, ACYP1, HSP90B1, PLA2G4C, JARID2, RPL3, EPHB4, ZMIZ1, SMOX, GPBP1, AKAP1, NAPEPLD, GGNBP2,
KCNQ3, CYSTM1, SCG3, HMG20A, SCX, CLDN6, KIF27, MRPS21, PHB2, ATG9A, ANO1, NR6A1, PROSER1, SLC36A1, SGMS2, IRX2, PSMB7, CYB5A, SART3, MARK4

Decreased expression (125):
- LOC107985101 (uncharacterized LOC107985101)
- SMAD9 (SMAD family member 9)
- NEFH (neurofilament heavy chain)
- TMEM106C (transmembrane protein 106C)
- TCL1B (TCL1 family AKT coactivator B)
- PABPC4L (poly(A) binding protein cytoplasmic 4 like)
- PPP1R42 (protein phosphatase 1 regulatory subunit 42)
- NEURL1 (neuralized E3 ubiquitin protein ligase 1)
- ACTR1A (actin related protein 1A)
- PRKCQ (protein kinase C theta)
- SSBP3 (single stranded DNA binding protein 3)
- GRID2 (glutamate ionotropic receptor delta type subunit 2)
- AZI2 (5-azacytidine induced 2)
- GPC6 (glypican 6)
- RHEB (Ras homolog, mTORC1 binding)
- SLC51A (solute carrier family 51 member A)
- KANK4 (KN motif and ankyrin repeat domains 4)
- LEKR1 (leucine, glutamate and lysine rich 1)
- SPX (spexin hormone)
- UNC45B (unc-45 myosin chaperone B)
- MROH6 (maestro heat like repeat family member 6)
- SNAP25 (synaptosome associated protein 25)
- EFEMP2 (EGF-like fibulin extracellular matrix protein 2)
- HGF (hepatocyte growth factor)
- SYTL4 (synaptotagmin like 4)
- EYA4 (EYA transcriptional coactivator and phosphatase 4)
- SPINT4 (serine peptidase inhibitor, Kunitz type 4)
- AKAP14 (A-kinase anchoring protein 14)
- INHBC (inhibin subunit beta C)
- SLC35D3 (solute carrier family 35 member D3)
- NHLH1 (nescient helix-loop-helix 1)
- GPR34 (G protein-coupled receptor 34)
- SLC47A2 (solute carrier family 47 member 2)
- XK (X-linked Kx blood group antigen, Kell and VPS13A binding protein)
- CRHR1 (corticotropin releasing hormone receptor 1)
- CYS1 (cystin 1)
- DCTN4 (dynactin subunit 4)
- DNAAF19 (dynein axonemal assembly factor 19)
- CCDC194 (coiled-coil domain containing 194)
- G0S2 (G0/G1 switch 2)
- SLC2A7 (solute carrier family 2 member 7)
- DUSP26 (dual specificity phosphatase 26)
- MZB1 (marginal zone B and B1 cell specific protein)
- SUGCT (succinyl-CoA:glutarate-CoA transferase)
- COL2A1 (collagen type II alpha 1 chain)
- NPTN (neuroplastin)
- MT1F (metallothionein 1F)
- ICE2 (interactor of little elongation complex ELL subunit 2)
- CYP2C8 (cytochrome P450 family 2 subfamily C member 8)
- FAM194C (family with sequence similarity 194 member C)
- DEGS2 (delta 4-desaturase, sphingolipid 2)
- SEMA4F (ssemaphorin 4F)
- C2orf81 (chromosome 2 open reading frame 81)
- HRK (harakiri, BCL2 interacting protein)
- SH3RF2 (SH3 domain containing ring finger 2)
- PKLR (pyruvate kinase L/R)
- CLK4 (CDC like kinase 4)
- PHC1 (polyhomeotic homolog 1)
- PEX11G (peroxisomal biogenesis factor 11 gamma)
- RCAN1 (regulator of calcineurin 1)
- LIN28B (lin-28 RNA binding posttranscriptional regulator B)
- PF4 (platelet factor 4)
- PYROXD2 (pyridine nucleotide-disulphide oxidoreductase domain 2)
- ADRA2B (adrenoceptor alpha 2B)
- NINJ2 (ninjurin 2)
- PTPN4 (protein tyrosine phosphatase non-receptor type 4)
- STAU1 (staufen double-stranded RNA binding protein 1)
- NT5C3A (5'-nucleotidase, cytosolic IIIA)
- PPP6R2 (protein phosphatase 6 regulatory subunit 2)
- ERGIC1 (endoplasmic reticulum-golgi intermediate compartment 1)
- ZNF660 (zinc finger protein 660)
- EIF4G1 (eukaryotic translation initiation factor 4 gamma 1)
- ZMIZ2 (zinc finger MIZ-type containing 2)
- ALG11 (ALG11 alpha-1,2-mannosyltransferase)
- ZNF408 (zinc finger protein 408)
- RDH5 (retinol dehydrogenase 5)
- PGRMC1 (progesterone receptor membrane component 1)
- TAS2R4 (taste 2 receptor member 4)
- FBXL16 (F-box and leucine rich repeat protein 16)
- TAX1BP1 (Tax1 binding protein 1)
- DCUN1D1 (defective in cullin neddylation 1 domain containing 1)
- RFT1 (RFT1 glycolipid translocator homolog)
- SLC12A4 (solute carrier family 12 member 4)
- TIMELESS (timeless circadian regulator)
- OGT (O-linked N-acetylglucosamine (GlcNAc) transferase)
- CIT (citron rho-interacting serine/threonine kinase)
- OR2H2 (olfactory receptor family 2 subfamily H member 2)
- CYP4V2 (cytochrome P450 family 4 subfamily V member 2)
- EPRS1 (glutamyl-prolyl-tRNA synthetase 1)
- SUSD5 (sushi domain containing 5)
- GATC (glutamyl-tRNA amidotransferase subunit C)
- OXTR (oxytocin receptor)
- GNA13 (G protein subunit alpha 13)
- BBS10 (Bardet-Biedl syndrome 10)
- NLRP12 (NLR family pyrin domain containing 12)
- TELO2 (telomere maintenance 2)
- NCKAP5 (NCK associated protein 5)
- HELLS (helicase, lymphoid specific)
- ARID2 (AT-rich interaction domain 2)
- NAALADL2 (N-acetylated alpha-linked acidic dipeptidase like 2)
- RPRD1B (regulation of nuclear pre-mRNA domain containing 1B)
- SNX13 (sorting nexin 13)
- GRIP1 (glutamate receptor interacting protein 1)
- ENTPD1 (ectonucleoside triphosphate diphosphohydrolase 1)
- ROBO2 (roundabout guidance receptor 2)
- GLRX3 (glutaredoxin 3)
- SEPTIN8 (septin 8)
- PSRC1 (proline and serine rich coiled-coil 1)
- ARL6IP6 (ARF like GTPase 6 interacting protein 6)
- NUP214 (nucleoporin 214)
- CHRM5 (cholinergic receptor muscarinic 5)
- ARRDC4 (arrestin domain containing 4)
- PCLO (piccolo presynaptic cytomatrix protein)
- SERP1 (stress associated endoplasmic reticulum protein 1)
- FMN1 (formin 1)
- OSCAR (osteoclast associated Ig-like receptor)
- TERF1 (telomeric repeat binding factor 1)
- IRS1 (insulin receptor substrate 1)
- H4C16 (H4 histone 16)
- MPDZ (multiple PDZ domain crumbs cell polarity complex component)
- ZMYM2 (zinc finger MYM-type containing 2)
- ZNF79 (zinc finger protein 79)
- PDE5A (phosphodiesterase 5A)
- TYK2 (tyrosine kinase 2)
- SOD1 (superoxide dismutase 1)
